Gene list: CPC015 MCF7 6H-desoxypeganine hydrochloride-10.0
Species: Homo sapiens
Database: Enrichr library LINCS L1000 Chem Pert
Set type: genes differentially expressed after treatment with a drug or compound
Resource: https://clue.io/

Up-regulated or higher (14):
- APMAP (adipocyte plasma membrane associated protein)
- ARF6 (ARF GTPase 6)
- CDC14A (cell division cycle 14A)
- DSG2 (desmoglein 2)
- DTNB (dystrobrevin beta)
- FOXC2 (forkhead box C2)
- IPO7 (importin 7)
- MVP (major vault protein)
- NAXD (NAD(P)HX dehydratase)
- NPRL3 (NPR3 like, GATOR1 complex subunit)
- PTK2B (protein tyrosine kinase 2 beta)
- TMEM230 (transmembrane protein 230)
- ZWILCH (zwilch kinetochore protein)
- ZWINT (ZW10 interacting kinetochore protein)

Down-regulated or lower (7):
- ANGPT2 (angiopoietin 2)
- BDNF (brain derived neurotrophic factor)
- C2orf72 (chromosome 2 open reading frame 72)
- CD74 (CD74 molecule)
- DEPDC1 (DEP domain containing 1)
- EIF2B3 (eukaryotic translation initiation factor 2B subunit gamma)
- UTP25 (UTP25 small subunit processome component)
